Set: MOCS2
Species: Homo sapiens
Database: Harmonizome dataset CM4AI KOLF21J CRISPRi Gene Perturbation Atlas
Description: molybdenum cofactor synthesis 2. Eukaryotic molybdoenzymes use a unique molybdenum cofactor (MoCo) consisting of a pterin, termed molybdopterin, and the catalytically active metal molybdenum. MoCo is synthesized from precursor Z by the heterodimeric enzyme molybdopterin synthase. The large and small subunits of molybdopterin synthase are both encoded from this gene by overlapping open reading frames. The proteins were initially thought to be encoded from a bicistronic transcript. They are now thought to be encoded from monocistronic transcripts. Alternatively spliced transcripts have been found for this locus that encode the large and small subunits. [provided by RefSeq, Jul 2008] (NCBI Entrez Gene Database, 4338)
Set type: gene perturbation
Association: gene-gene perturbation associations by differential expression of gene A following perturbation of gene B
Measurement: gene expression by RNA-seq

Increased expression (232):
ZNF99, ANKRD22, RSPH6A, NANOS2, GLUD2, PCDHB1, PKD1L1, RWDD1, CCNB3, SNRPA1, MYBPC3, FAM180A, SLC6A1, P2RY6, NTRK1, NDRG1, MYT1L, TMPRSS11A, HRH1, CFL2, CST11, IL4I1, AGTR1, PDZD9, PAX4,
CEP295NL, LGALS4, LGALS1, TCEAL8, GSTT2, CHRNB2, GAD2, SLC10A6, VENTX, SMCO3, SCIN, LBX2, LRRC63, GABRA6, LBP, GPR26, GIMAP1, ANKRD34A, SLC5A11, PTGFR, TRPV5, ATF1, KYNU, FAM81B, ELAVL4,
PNMA6F, MLN, TAF9B, PDC, SLC2A9, APOBEC3F, MYZAP, IFIT1B, BDKRB1, MIOX, MYPN, ZNF726, MCRIP2, FAM240A, CPNE8-AS1, DRC3, C1orf232, TMA7B, SMIM45, GARIN5B, CFAP97D1, DUSP29, TRARG1, RASD2, DYNAP,
TMEM119, ZIC4, CXCL16, CXCL14, CYP3A4, NR1I3, TNFRSF14, IRF9, MAGEB3, CLDN9, PCDHA7, TACSTD2, IL5, LRRC73, ARMC12, C6, SAA1, PLB1, S100B, C6orf118, CREB3L3, APOBEC1, SH3TC1, OR2A1, FXYD3,
OR56A4, FIBIN, SNAPC1, C2CD4B, PCDHGA4, NEDD1, TEKT2, P2RX3, UTS2B, PTPN20, CTXN1, TRIM50, MAB21L3, DNAH12, ZNF541, CLDN34, CST1, C11orf91, TMEM60, GOLGA6D, SCT, ABTB1, CCDC170, FGR, COL9A2,
MOG, FLRT3, NYX, LDLRAD2, POU4F1, GPR142, C11orf42, KCNA2, ADCY4, IL25, LHX5, IDI2, TPPP3, SMIM19, SMIM17, GSTA1, NTN5, GPR62, PENK, DAPL1, CA5A, DND1, ETV3L, SLC51B, STOML3,
SDSL, FCN1, ZNF676, MAPK11, PRR15L, EIF3CL, TMEM86B, HTR4, MSLN, MC5R, LPAR5, NUTM2A, LRRC38, LRRC74B, ASAH2, PPP1R3A, NEUROD2, APLNR, PDCL2, MS4A12, GHRH, CBFA2T3, TSSK1B, PMP2, C5orf46,
PSD2, PLA2G4B, STBD1, TNNI1, UNC5CL, PIH1D2, DYNLT2B, GDF11, H4C14, CMTM6, ZNF471, PSMA2, EIF3F, METTL9, RAD18, PAM, UBXN11, NSMCE3, MYO5C, ARHGEF7, TMEM35B, GSTM4, TPT1, MRPS6, DMXL1,
IFNAR1, AKR1C3, SPATA7, HDDC2, RASL11B, CENPC, INKA1, TRIM35, ZC2HC1A, ADGRL4, BPNT2, GSTCD, ZBTB20, DVL3, VPS4A, CASP8AP2, IRAK2, ARGLU1, BNIP3, SLC16A1, LSM3, PPP1R13B, NHERF2, RAB25, ARHGEF40,
CCDC33, TRIM9, MAML1, NME3, EIF2B1, SMAD6, EVA1A

Decreased expression (128):
CCDC3, BTBD10, FNDC3B, MROH6, TTLL7, OR6A2, GCKR, TNFAIP3, COL16A1, PGM3, ANXA9, MSL3, HS3ST5, RLN1, DIABLO, NAP1L5, MAPK15, IFI16, NOS2, SYTL5, TOMM20L, MBLAC1, OR2A42, MUL1, SCIMP,
CDKL4, TMEM190, BZW1, MGAM, ALX3, FDXACB1, TMEM17, NR1I2, ERI3, SPINK6, PI15, SLC6A3, EQTN, OVGP1, PLCXD3, CFAP99, ZBTB16, EPOP, VAX2, AQP4, ZNF33B, C11orf96, FBXO47, PCDH17, CUZD1,
PLET1, PCDHGA7, KIF3A, BEAN1, EFCAB3, PLAU, CHST4, PLA2G5, ARHGAP26, CDC5L, CCDC71, PCDHAC1, FAM209B, KLC3, IFI35, NAT2, ZYG11B, DOCK11, IDH2, LZTR1, ATR, PPTC7, SLC30A9, PITRM1, PHETA2,
ENTPD2, PPP1R26, FER, PLOD2, PDXP, SP140L, XKR9, ZNF565, FAM78A, DPPA5, HYLS1, IQGAP2, BMERB1, INO80, FAM151B, APP, TNFRSF13C, OMG, NONO, SCUBE1, ERVH48-1, PCNX1, IFIT3, DOC2B, SULT1C2,
PYCR2, UST, FRYL, DENND5B, PARN, ZNHIT6, ZNFX1, CAPRIN1, DZANK1, FNDC4, HMOX1, SIAH1, TMEM169, HUS1, CPM, KLHL8, IDUA, PCDHGA6, METTL24, CSTF2T, SNX17, NRIP3, MTMR12, PIDD1, DNAAF5,
CCDC82, TMEFF1, SLC6A11
